Organism: Homo sapiens
Source: Harmonizome dataset NIBR DRUG-seq U2OS MoA Box Gene Expression Profiles
Set type: drug perturbation
Association: gene-drug perturbation associations by differential expression of gene following drug perturbation
Measurement: gene expression by RNA-seq

Increased expression (481):
FTL, GPX1, TMSB10, SERF2, HCFC1R1, NNMT, RNASEH2C, PHLDA2, C19orf33, RPS2, GPX4, GSTP1, RPLP1, LARP6, FTH1, TIMP1, S100A6, LAGE3, MDK, RPLP2, SH3BGRL3, PHPT1, DDTL, MZT2A, PPDPF,
NAXE, MYL12A, ATP6V0B, RPS19, SH3D19, GAST, DCXR, RPS4X, DENND10, UBA52, RPL28, SLC25A39, MRPL13, GPNMB, EGFL7, COX14, HDAC5, TMEM160, NENF, ITM2C, FDFT1, S100A9, TP53I3, PFDN5, AVPI1,
S100A2, SMIM29, APOBEC3B, GABARAP, ISG15, SQSTM1, TUBA1A, MT1X, PRDX1, BEST1, FKBP1A, OAZ1, CDPF1, GDF15, RPS13, SELENOW, TSTD1, RPL31, METRN, NPC2, CCDC85B, EEF1D, C8orf82, DGAT1, BLVRB,
LCE1E, C5orf46, NDUFB2, OST4, RPS24, RPS27L, POLR2L, COX6B1, RPS5, SELENOM, RPL12, GUK1, ELOB, RPL15, RPP21, CUTA, BEX2, DBI, CNFN, NBEAL1, YPEL3, MZT2B, CDK2AP2, CRYAB, PLK3,
LY6E, FAU, QPRT, SUGCT, ALDOC, RABAC1, HLA-A, ROMO1, CCL26, PGP, WFDC3, PRDX5, APRT, TPI1, FDXR, MEA1, ATP5IF1, IFI30, CCT4, UQCRQ, LCE1B, RPS15, RPL9, HES6, TUBA4A,
BDH1, BLOC1S1, IFI27L2, F2R, S100A10, INSL4, TAX1BP3, TXNIP, SCAND1, TAF10, MAFF, FAM89B, PINK1, LRATD1, BIK, RPL32, GSTM3, RPS20, RPL11, SLC25A4, RPL26, ZNF114, PGK1, JUND, MCRIP1,
SPHK1, SAC3D1, COX7C, B2M, RAD51C, PTP4A3, SF3B5, COPRS, SLC2A3, NDUFB11, C11orf24, TUBA1B, RHOB, IL11RA, UBB, JPT1, MS4A15, NSMF, RPSA, SSR4, ETNK2, FBXW5, ACSS2, NDUFA2, TNFSF9,
TUBB2A, RPS8, RPS9, CARHSP1, CTTN, SERTAD1, OLFM1, SERPING1, DUSP3, CLDN1, CA9, KRTAP3-1, NDRG1, MIMS2, TK1, CCN2, NEURL1, RPS18, LOC112694756, SERPINE1, LDHA, RPS11, FASN, RPL27A, COPS6,
HTR3A, RPS21, CIB1, BAX, GPX3, BOLA2B, SYNGR1, RASGRP4, COG3, CREB5, LAMTOR4, RHOG, RPS3A, ZNF774, TMEM141, NXN, SUN3, YIF1A, SPAG4, JSRP1, BCL7C, IER3, LGALS3, WIPF1, NAA38,
NDUFAF3, IGFL2, PHLDA3, CLTA, HS1BP3, NECTIN4, FOLR3, ZP4, HS3ST6, MAFK, COX4I1, TXNDC17, COXFA4, MAFA, AKR1A1, NINJ1, MGST3, RRAS, CD59, CYSRT1, RPS17, SERINC2, UBE2QL1, UBC, TMBIM6,
NME4, AKR7A2, TIMP2, TMEM219, UBL5, SSH2, CHAMP1, RPS27A, SLC48A1, SLC52A1, MXD4, PGF, NUDT22, CD63, PPP1R15A, VPS28, ARID5A, PRAF2, NDUFA13, TMEM158, TNNI3, CKB, SULF2, GSN, RPL35,
RPS10, CST3, C1QL1, S100A4, TMCC2, CLEC11A, ALKBH7, PLPP5, VEGFB, WDR45, TMEM107, GRIN2C, FGD3, RPL10L, TMEM256, NEDD4L, NQO1, CEBPD, APOBEC3C, XDH, KIAA1755, RPS28, KRTAP2-3, SLC6A8, CARD19,
C1orf122, S100A13, PNKD, PSME2, NDUFA3, MVD, UCP2, RPL29, ABHD14A, S1PR4, PRDM16, KLRC3, C1orf56, DUSP2, RPS16, NGFR, FAM117A, RPL22, SACK1H, GRHL3, METTL26, SGSM1, HRNR, DMBT1, DDIT3,
VAMP1, CD70, RCOR3, PTRH1, SOAT2, MIF4GD, STARD10, TRMT112, GNG11, EGLN3, HLA-C, PSMB3, GLRX, GABARAPL1, NDUFS5, WBP1, ETFRF1, SOWAHC, NDUFB7, EIF3K, SOD1, C1QTNF2, RPL7A, NDUFC2, ZSCAN4,
TMEM86A, IFI6, NKX2-5, AIG1, SPANXN3, GM2A, TMEM134, GMPPB, CCS, TNIP1, RAB17, RPL3, ERG28, PSMB4, DHDH, MFGE8, TCTA, ORMDL2, GPS2, INPP5D, SNF8, CYFIP2, DEFB103B, FAM120C, C19orf12,
NDUFB9, SLC25A1, ACOT1, SPANXB1, NIPAL1, PTGES, SLN, PTPRR, TREM2, TEX264, NME1-NME2, MTFMT, ATF3, RPS6, MED29, NANS, BORCS6, RPS23, RUNX2, POMGNT1, PRDX4, CSRP2, SNRPD2, TMED1, CCDC142,
BICDL1, TMEM52B, MMP23B, TCEAL2, NDUFA11, NDST2, PIDD1, COX6A1, SHF, FAM185A, YIF1B, RPL19, SEC14L2, IFITM2, GRN, ALPP, COX6C, S100A11, MAPKBP1, C11orf86, ADCY6, BNIP3, RNASEH2A, STC1, FAM162A,
NPPB, CGGBP1, NR4A1, TMEM147, FOLR2, FLCN, MRPL41, KRT17, MPP3, PRADC1, RPL10A, RPL18A, RDH10, CDIP1, MADD, PPIA, MRPS16, TPT1, TMEM120A, ISG20, FNDC4, CDK2AP1, IFITM3, REX1BD, CSTB,
ABTB1, IQGAP1, GASK1B, LRRC8A, JDP2, CD9, AURKAIP1, CSRP3, INSIG1, ERGIC3, RPL27, ORAI3, ETHE1, FIS1, GSTK1, COMMD5, NECAB3, MAMDC4, ABCC6, BBC3, RBX1, COQ10A, PPP1R14B, MIEN1, ODAPH,
ITPKA, GSTT2, ADGRB2, GCAT, MAL2, ANKRD37

Decreased expression (456):
DHRS2, DTYMK, ID1, HSP90AB1, DNPEP, PPM1G, RUVBL1, XPC, TUBB, SKA2, SF3B3, TPM1, CPNE1, RPL22L1, NONO, TKFC, PCLO, GNB1, NF2, MED10, HSPA8, RAD23A, KRT75, SDK1, CCT7,
EIF6, SNRPA, PSMD3, EIF3C, RBM3, SNRPB, STAU2, CCT3, IMPA2, MCM3, HNRNPD, DNAJC5, CDKN3, BABAM2, MTHFD2, SERPINH1, KPNB1, HNRNPC, RBM14-RBM4, SERPINB6, NPM1, HMGCL, PHB2, HDDC2, APEX1,
CIRBP, HDGF, SERBP1, CCT6A, TRAP1, CENPF, HNRNPA2B1, WNT5B, TSPAN3, MRPL58, GNB1L, UBOX5, TMED2, MCM6, MKKS, PSMD7, HNRNPAB, KIF5B, ANP32B, EIF2S1, EFR3A, RAN, ILF2, IPO4, CMSS1,
CDC20, CSDE1, SUN2, MAGED1, FKBP4, USP5, RAB32, RTCB, HMBS, ARF1, DKC1, GATB, DGCR2, HNRNPDL, SLC7A11, RPN1, YBX1, ACBD6, CCNI, MRPS18B, PHF19, SRMS, DCAF7, TXNRD2, ATXN10,
ILF3, SNRPC, SRSF2, EWSR1, NOB1, CLIC1, PTMA, DNAJC11, PES1, KTN1, CHCHD5, DENR, GAS6, RTF2, GGPS1, FRMD5, PFDN1, CCT5, MELK, HEMK1, DOCK5, BMS1, XRCC6, XPO1, HNRNPA1,
NDUFAF8, POLR2J, RBFOX2, SHC1, FSTL1, RBM10, HNRNPH3, ARPIN-AP3S2, CCNY, RRP12, CDC42BPA, SRSF3, TRIP13, OXCT1, STOML2, STIP1, CHD4, PPP1R10, SMC4, IMPDH2, RSL1D1, CKAP4, CNPY4, GGA3, RXYLT1,
MTHFD1, DCBLD2, SDF2L1, PARK7, PABPC4, IDE, FNTA, PSRC1, FAF1, RRM2, MRPL14, ASPHD2, VPS39, FARSB, ORC5, VCL, GDI2, HNRNPU, AFG3L2, PCK2, WDR4, EIF3B, EIF2S3, TMX2, RFT1,
EBNA1BP2, GPC6, DDX56, HNRNPK, EIF5AL1, SRSF9, ARMC7, NMNAT1, MTFR2, CHMP4B, DNAJA3, FUS, PPP4C, TGFB2, C16orf95, HNRNPF, LARP1, MAP7D3, NEDD8, DUT, CS, PRPF19, BOP1, ACTG1, TMED9,
MRPS34, MAPKAP1, LRR1, ATF4, RAB33B, MRPL12, CCNQ, TCF25, PSMB5, SMG9, XRN2, FBXW4, GTPBP4, RRP36, HSPBP1, PTPN21, MYH9, ESYT1, AVEN, SNX17, SRSF1, PKP4, NOLC1, CPA4, CLSTN1,
SNRNP200, MCM7, STYX, POLR1A, PEX14, DCTPP1, ATAD3B, HSD17B4, WDR3, ATRIP, BUB1B, DDX10, HINT2, DGCR8, RANBP17, TUBGCP5, MRPL18, CDC123, NUDCD1, PRC1, SRSF5, CINP, TRIO, TNFRSF1A, CDH4,
FTO, ARHGAP35, NRDC, COMT, CYB5D2, NCBP1, PRPF31, TBC1D7, LETM1, CUEDC2, SSR2, SPACA6, TPX2, SMIM19, ATF6, KIF23, RABGGTB, KLHDC4, CDK5, EIF3I, DIAPH3, GPX8, TRIM16, POLDIP2, MRPL24,
BCKDHA, WDFY3, KCNN4, SGO1, MICOS10, PKIG, ARL16, PSPH, ELAC2, PPP6R2, DHX57, KAT14, SMCHD1, PTPRG, TNPO1, MPHOSPH9, TXNDC12, TIMM8B, PAICS, NTMT1, NTM, POLA2, EDN2, POMT1, DCUN1D5,
THY1, GFM2, NUP98, P3H1, DYNLT1, MRPL37, FBXW8, TENM3, CENPO, UBE2V2, DFFA, TRA2B, CDKAL1, BIRC5, ZNF207, RNASE3, DNAJC7, DNAJC1, RHOBTB3, ABCF2, TIMMDC1, NOC2L, TRPC4AP, KAZN, GNL3L,
SLC25A20, EIF4EBP2, CSNK2A2, MAGEA3, HSPD1, TMEM225B, CTNNA1, TXNL4A, TBC1D5, TOMM40, CCDC25, CYCS, CSNK1D, STMP1, MROH6, POFUT1, EEF2, BUD31, EXOC4, SAFB, NOP58, VRK2, HSPA4, C15orf61, MAP1B,
DDX39B, MRRF, EIF4EBP1, ST13, CCT2, TBL2, ITGB3BP, NUDC, TIMM44, PLK1, RNF187, SET, NUCKS1, KCTD15, CBX1, SLC1A5, HSP90B1, PCBP1, UBE2J2, CD151, TRIM28, ERI3, SRP72, FAM193A, TSR1,
QSER1, MAGOHB, PCYOX1L, MED12, TTC38, MTPAP, TCF7L1, PPID, CAP1, SEPTIN2, MAN1B1, SEC14L1, PRPF4, DUS2, CFDP1, TWSG1, ARIH2, NADK2, UBE2C, NOL12, TOP3B, ANP32A, ZFP41, AK1, EIF4A2,
PCDH17, ELAVL1, ZFAND3, GABPB1, ANAPC7, CSKMT, GTF2F2, MICU1, F11R, ILKAP, TXNDC5, RUFY1, MAGEA8, MAGEA1, TAOK1, PSAT1, EMC1, NFYC, MRPS9, LARP4B, POTEF, KIF18B, TFDP1, HSPE1, KRT10,
TNRC18, HADH, HSPA5, SMN2, POLR1B, SRSF4, PSME3, SLC6A16, RPL7L1, ACO1, RBPMS2, PLEKHG3, ITGAV, ZNF581, MRFAP1, STRA6, RNF2, DDX17, DYNLL1, TRIP10, CEP164, KRIT1, VCP, UBE2D2, SLC19A1,
MRPL44, SUPT20H, IARS2, DHX30, ATXN2, TBCD

Set: CC-03-PW00_10uM
Dose=10uM, (S)-1-(6-Chloro-1-isobutyl-3,4-dihydro-1H-pyrido[3,4-b]indol-2(9H)-yl)-3-(4,4-difluoropiperidin-1-yl)propan-1-one, Antimicrobial;Inhibitor of pyrimidine biosynthesis targeting DHODH (Novartis, 71553607)
Link: https://pubchem.ncbi.nlm.nih.gov/compound/71553607
